Organism: Homo sapiens
Source: Enrichr library Sciplex Drug Perturbation Signatures 2025
Set type: genes differentially expressed after treatment with a drug or compound
Resource: https://jaspar.elixir.no/

Up-regulated or higher (498):
IQGAP2, RABGAP1, SHQ1, ORAI2, RPL35A, PDIA6, TSC22D4, BCORL1, SQSTM1, GATAD2B, U2SURP, RPL5, SAMD1, CAMKMT, CXXC5, ARHGAP15, TTL, AHNAK, MED12, AGO3, RPS29, PTPN4, NCOR2, SPTAN1, PLIN3,
BABAM2, GRK3, FBXL18, RPS8, MAML2, EIF4G3, LNPEP, LOC112694756, RAB11FIP1, CLASP1, RPS23, NCAPG, ALG3, ACTR3, SF3A3, KATNIP, CUTA, CMBL, TIMP1, RAPGEF2, DNTTIP2, ENO1, LAPTM4B, NECTIN2, HMMR,
SERP1, CSDE1, TXNDC12, MLF2, HIPK1, EIF4G1, PLTP, PAFAH1B2, SNX25, ARB2A, SPTBN1, PCM1, CCT8, RPLP1, SLF2, TAOK1, EPB41, MACF1, FAM178B, TTC28, IL6ST, YIF1B, TMSB10, TPI1, CELF2,
GRID1, NIBAN1, RPS28, CLCN3, MOGAT1, RCSD1, ATF7IP, NBR1, PKM, KHSRP, KLF6, TAGLN2, KDM1A, BRD4, MRPS18B, CFAP161, H1-2, NTAQ1, YES1, RNF24, TUSC3, FLNB, MCM7, MED13L, TOPBP1,
BMP2K, BSDC1, ERI3, RPS9, PCSK6, EIF3H, NIPBL, LSM7, LMTK2, VSIR, CD53, USP14, SARS2, GTPBP4, ZNF74, INO80D, KIF3B, FN1, XKR3, TEAD1, MUSK, DHRS3, NFIX, GGA2, COX4I1,
ATP2B4, POLR2L, KRT18, PRDX2, SMG1, VPS72, NEMF, UPF1, VPS41, MARCHF8, PTTG1IP, ZRANB3, LMNA, MGAT5, RSF1, CENPF, TLN1, PRR11, DCP2, HERC1, PRKCB, PPP1R9B, TNFRSF1B, ADGRB3, FAM222B,
RNF144A, COG3, RORA, RPS11, CMIP, RPS20, KHDRBS1, PABPC1, CBFA2T2, RNF216, CHST11, ARID1A, SORCS1, HBG2, TAPBP, MED15, WASF2, EPS15, ELP4, TMBIM6, ITM2B, XPO6, ABHD2, CENPE, TMCO1,
SEC16A, NCOA1, AGAP1, KMT2E, CYRIB, JADE1, SUMF2, TMEM131L, STAT3, EMC1, PRRC2B, RPL14, APOBEC3C, TIA1, PIGL, SERPINA2, P2RX1, IMMP2L, REL, CELF1, BAG6, RPL18A, DOCK2, ENSA, SRMS,
AGL, TRAM1, RPL32, CCT3, ANTXR2, SNRPA, SPPL2A, ATP6V0E1, IGF2BP2, SEPTIN11, TFDP2, KIAA0319L, ANO6, MYB, SRP14, BST2, LRCH3, BCOR, FYB1, TEC, UTRN, UBB, SCAND3, GFI1B, KMT2D,
CNOT6, RPL8, GRB2, IQGAP1, RPL12, PPM1H, KPNB1, APLP2, POTEF, LYN, NSMAF, USO1, SNX29, ANXA11, CALU, DUS1L, LRRC23, RPL35, TAX1BP1, PRKAR2A, RNF4, LDHA, KLHDC10, TOX4, RPL19,
RPLP2, SSB, CAP1, THRB, LDLRAD3, FTL, NUCB2, STRBP, CD164, PLEKHA5, KDM1B, FASN, ZC3HAV1, SET, RPS21, EXOC7, EVI5, TUBB, RASA3, OST4, MARK2, HIVEP1, ZMYM4, HECTD1, SNX4,
ADD3, ANP32A, TNFAIP8, TYW1B, CPEB4, DESI2, ESYT1, N4BP2, ETV6, FAM117A, PHC3, FDFT1, VIM, EPB41L1, STX12, CCDC57, CDC42BPA, CCDC142, E2F3, CCT5, RPL15, RIPOR3, IQSEC2, CLIC1, GABPB2,
SLC27A2, MKI67, SCN9A, STMN1, CAPZB, RAB10, CANX, CTNNBIP1, CD151, XRN1, ZNF652, RPS4X, MAP7, NEK7, KIF2C, SNAP29, RPS14, FBXL17, ARIH1, HADHA, NSD2, YBX3, HUWE1, YY1, TALDO1,
HSPG2, TLE5, GAPDH, TAF7, NFKB1, ZNF518A, EIF4G2, NDUFV3, MRPL37, H1-10, RHOH, RAB31, SLC25A21, NT5C3A, FARS2, F11R, CLTC, RPL27A, PCED1B, PRAME, SPNS1, MAPK1, COX6B1, TAF12, HMGCR,
WDR70, SHTN1, GTF3C5, RPL30, ZNF146, RHEB, COLGALT2, ADIPOR2, TUBD1, GART, COX8A, CAND1, KDM7A, FRYL, MTDH, RPS2, HBG1, FBXW7, TBC1D5, NQO2, CDC42, MYO16, CTSD, CAMSAP2, DYM,
RNF213, AP2B1, GOLGA2, AKR7A2, FER, RPL37A, FSCN1, SFTPA2, TFRC, APOO, RAD51B, TET1, ADNP, SMC4, DEK, DENND5A, HSP90AB1, CIZ1, TMCC1, ZFP36L2, WNT5B, PTPRJ, ATP2B1, ASH2L, GORASP2,
XIAP, ATP6V0A1, FNDC3B, BICD1, CLOCK, NUSAP1, DCHS2, MEIOB, TPX2, SEPTIN6, SRGN, PIF1, NCOR1, EXOC4, FBXO11, THUMPD1, VAPA, STARD7, ASPM, TRAK1, CEP350, NUDT3, PCMT1, SLC39A11, RPL36A,
COMT, RPS5, KIF5B, DYNC1H1, PPIB, SLC38A5, ATP6V0B, STIM1, C2CD2, PTMS, EGFL7, CCDC18, GALNT6, TUFM, CCND3, TPR, SPC25, PPP2R5C, BRD2, BSG, CORO2A, TXN2, PARD3B, TRAF3, ZNF609,
DAPK1, SORBS1, EIF3B, ADSS2, BUB1, PFN1, MKRN1, TPM4, YWHAB, DSG2, SNX9, CLEC16A, RHOG, OS9, APOE, MCM3AP, CCT7, CALR, UBE2D3, ADD1, CEBPZ, BUD23, RPS3, TOP2A, PCYOX1,
ADGRE5, MYO3B, OTUD7B, MAX, H3-3B, EZR, G3BP2, SORT1, MSI2, SATB2, ATM, SEC61A1, RACK1, ROCK2, IGF2BP1, ATAD3A, IRF2BP2, ITSN1, ACTR3C, STAT5A, PMM2, PTGES2, AEBP2

Down-regulated or lower (498):
MTFR1, ZFR, RAP1A, ARID4B, COG5, ZNF207, FAM13B, CSNK2A2, GBE1, DDX50, NT5DC3, PLEKHB2, KLHL22, EPRS1, ACSS2, UPF2, SMARCA4, MELK, RBM23, CLIP1, DEAF1, WDR26, SMYD2, SLC7A11, FANCA,
RPS19, NBAS, LSM12, SLC5A3, CNOT10, AGPS, METTL15, ZNF292, SLC37A3, BLM, SMYD3, CR1L, TIAM2, OSBPL3, AFG2A, FAF1, LIN9, MEIS2, MYO1D, SBNO1, NUP107, DYNC2I1, GLG1, CORO1C, TOMM20,
SMG6, CREBBP, SAMD4A, TPST2, CPEB1, AP3B1, CTDSPL, SUSD6, UHRF2, VMP1, SRRM2, NAPG, SLC2A3, CDC45, MCAM, HEATR1, PCSK7, BCR, SRRM1, MEF2C, STXBP5, VPS13B, NUP188, NR6A1, SOS1,
PEX26, SEC14L1, JARID2, RBM6, PITPNA, RBFOX2, RNF145, GPC5, SLC7A6, ABCC4, ECT2, ABHD5, MTHFD1L, SPRED2, GATAD2A, SS18, MIA3, ETFA, IMMP1L, ERBIN, GSE1, SSR1, P4HB, DSTYK, CCDC91,
ARL8B, RHOT1, ARMC8, VCL, USP37, NFATC2, PSMA1, ANKIB1, ENPP3, NUP98, MAP4, SPTLC2, RPRD1A, KANK2, USP15, CBL, IGF2R, YARS1, YARS2, TNPO1, GTF3C2, NCAM2, SRPK1, USP42, MAP3K5,
UBAP2, YTHDF3, TAF15, SLC1A5, STAG2, ZFPM2, RSBN1L, ARHGAP6, DGCR2, ZNF367, FHIT, CDC73, WDR7, ST6GAL1, METAP1D, FOXRED1, RTF1, ELOVL5, IKZF1, TMEM63A, PDE8A, NLK, PRR16, RPL7L1, ENOX2,
RAB7A, HP1BP3, UBE4B, CEP295, ANO10, MAP3K7, FDPS, UBR1, H2AC6, LRRC59, TAB2, P4HA1, NEDD4L, SREBF2, TXLNA, SYNJ1, KAZN, GOLM2, CAPN7, UBE3C, CDC42SE2, BCL2L1, SPTB, TRIM27, RHOBTB3,
UBE3D, CUL3, ARL15, ESYT2, FLT1, GATD1, ZDHHC14, PHF21A, MXI1, RERE, KMT2A, RBL1, ZC3H13, SLC38A1, SAFB2, GPHRA, NKTR, PRPF40A, SEPTIN9, EHBP1, RCOR1, TSC22D2, NMT1, RAP1GDS1, PSME4,
KPNA4, PIK3C2A, NAP1L1, NOL4L, ZHX3, TAF1, PRP4K, DSTN, CMSS1, RNF115, VWDE, AIG1, BRWD1, GPCPD1, ZNF429, CHORDC1, FANCC, ANK3, PRKAA1, HBS1L, EFCAB14, CDKAL1, PLCB1, LRRC41, AVL9,
PDLIM5, PIKFYVE, USP24, DCAF10, CNTNAP2, GARRE1, ZBTB20, HIP1, LRRFIP2, FBXL20, VPS45, GABRG3, SF3B3, OGA, CMTM4, NSD3, IGF2BP3, SQLE, SLC16A1, USP3, SMC5, RABGAP1L, TFDP1, WWC2, PROC,
TTC17, NOP58, COASY, RC3H2, TRAP1, DENND4A, FBH1, KDM5A, FBXO42, POLR3A, DNM2, ADAM10, PDSS1, VTI1A, KIAA1328, CDIN1, SNX24, ZNF621, AK1, ITFG1, PSMA3, UNC13D, HS2ST1, COP1, ERC2,
LPIN1, PUM2, TRPS1, ZCCHC7, RPSA, PI4KA, TSPAN5, RPL22, FKBP5, MAN2C1, ZBTB35, DTNBP1, CERS6, BIRC6, ASAP1, HSPB1, ABCB10, CNST, ANKRD17, UBP1, SUSD1, FANCI, MBNL2, IARS1, HM13,
ZNRF3, EML2, DNAJC9, FBXO28, SGMS1, TXLNG, MVD, CLASP2, ODR4, BTNL9, ATP2A2, KIF20B, XRCC2, PPP3CA, MED14, UFD1, NUP205, TRIM24, MAP3K2, PSMD5, UCHL5, BDP1, BPTF, TMEM168, OSBPL9,
DCAF5, DDX5, GAB2, LCLAT1, ALDH1A2, RBM19, TFCP2, TTC7B, UBAC1, TPGS2, IKBIP, SON, SPPL3, EIF2B3, USP34, UBE3A, POLR1A, ANK1, ARHGAP21, MYH9, DSCAM, TRRAP, CCT4, NFX1, PTPRB,
GSR, SPRED1, GSK3B, MCU, ITGA5, PRR14L, GNAQ, KDM5B, MARCHF3, STK24, POM121C, CUX1, IGF1R, WSB1, MBNL1, LRP8, KIF2A, NVL, VWA8, STAU1, NCOA7, SPIDR, PSMD11, ACACA, TNKS,
JAK2, KDM3B, CHD9, RBM28, MAN1A1, ENOSF1, MBD5, IREB2, MACC1, PRKDC, SKIC3, YY1AP1, MACO1, ZCCHC14, SLC30A5, SCAF8, PDCD11, PKP4, PIK3CB, RRAS2, PREX1, SH3GL1, RDX, DROSHA, ANKRD27,
SLC25A13, SH2B3, FAM3C, NRDC, RRP36, CUL5, PDXDC1, SELENOF, UBR4, ABHD18, HSPA5, FAM193A, CARD11, MRTO4, TMOD1, UBA6, RNF215, NCR3LG1, DOCK8, LTBP1, DCAF1, IBTK, ARHGAP18, IFT88, ADGRV1,
S100PBP, BRK1, TMEM245, ATAD2, R3HDM1, DNAJC11, MRE11, SLC20A2, SEC31A, CTBP2, SAMD8, TTF2, CPED1, ZRANB2, WRN, TRAPPC10, TMEM165, ABL2, FOXJ3, CD44, ECE1, PUDP, SMARCA2, TCF12, JMJD1C,
BCCIP, PRKAR1B, RBM39, SMIM44, DIP2B, TNIK, PACS1, ITGB3BP, SSH2, ASH1L, FNBP4, RBBP6, ADAM17, SETX, CEP152, TOMM70, USP9X, XPO5, BCAT1, MAPKAP1, GON4L, UBR2, AP1G1, ZDHHC17, CENPP,
PREPL, ACTN4, PARN, CKAP5, GNPDA1, RPRD2, CNKSR3, NSMCE2, COG7, FGF13, ZFAND3, PUS7, SCAPER, SPG11, KDM2A, MINDY2, ZNF445, PAFAH1B1, EPC2, TNPO2, ADAMTS3, MAST4, AHCYL2

Gene set: K562 TRANYLCYPROMINE 10UM 24H
